Organism: Homo sapiens
Source: Harmonizome dataset Tahoe Therapeutics Tahoe 100M Perturbation Atlas
Set type: drug perturbation
Association: gene-drug perturbation associations by differential expression of gene following drug perturbation
Measurement: gene expression by RNA-seq

Increased expression (100):
- GAPDH (glyceraldehyde-3-phosphate dehydrogenase)
- VGF (VGF nerve growth factor inducible)
- MDM2 (MDM2 proto-oncogene)
- MT2A (metallothionein 2A)
- AKAP12 (A-kinase anchoring protein 12)
- FMNL2 (formin like 2)
- EGR1 (early growth response 1)
- PTMA (prothymosin alpha)
- PABPC1 (poly(A) binding protein cytoplasmic 1)
- ITPR1 (inositol 1,4,5-trisphosphate receptor type 1)
- CABIN1 (calcineurin binding protein 1)
- PTCHD4 (patched domain containing 4)
- TIMP3 (TIMP metallopeptidase inhibitor 3)
- RPS6 (ribosomal protein S6)
- RPS8 (ribosomal protein S8)
- RPS19 (ribosomal protein S19)
- BACE2 (beta-secretase 2)
- BNIP3 (BCL2 interacting protein 3)
- FTL (ferritin light chain)
- ESYT2 (extended synaptotagmin 2)
- RPS12 (ribosomal protein S12)
- GDF15 (growth differentiation factor 15)
- RPL37A (ribosomal protein L37a)
- FLNB (filamin B)
- UBR5 (ubiquitin protein ligase E3 component n-recognin 5)
- POM121C (POM121 transmembrane nucleoporin C)
- RUNX1 (RUNX family transcription factor 1)
- RPL36 (ribosomal protein L36)
- SLC5A3 (solute carrier family 5 member 3)
- HLA-B (major histocompatibility complex, class I, B)
- HIVEP2 (HIVEP zinc finger 2)
- HSPG2 (heparan sulfate proteoglycan 2)
- SND1 (staphylococcal nuclease and tudor domain containing 1)
- BHLHE40 (basic helix-loop-helix family member e40)
- IFRD1 (interferon related developmental regulator 1)
- FBXO42 (F-box protein 42)
- CD74 (CD74 molecule)
- STXBP1 (syntaxin binding protein 1)
- SRRM2 (serine/arginine repetitive matrix 2)
- MRPS6 (mitochondrial ribosomal protein S6)
- PTPN14 (protein tyrosine phosphatase non-receptor type 14)
- SBF2 (SET binding factor 2)
- PARVB (parvin beta)
- HILPDA (hypoxia inducible lipid droplet associated)
- WNK1 (WNK lysine deficient protein kinase 1)
- TNPO3 (transportin 3)
- P4HA1 (prolyl 4-hydroxylase subunit alpha 1)
- PPP1R15A (protein phosphatase 1 regulatory subunit 15A)
- RPLP1 (ribosomal protein lateral stalk subunit P1)
- RPS29 (ribosomal protein S29)
- PTK2 (protein tyrosine kinase 2)
- UBA6 (ubiquitin like modifier activating enzyme 6)
- TPR (translocated promoter region, nuclear basket protein)
- RPS3 (ribosomal protein S3)
- CEBPD (CCAAT enhancer binding protein delta)
- NBAS (NBAS subunit of NRZ tethering complex)
- GALNT11 (polypeptide N-acetylgalactosaminyltransferase 11)
- ABTB2 (ankyrin repeat and BTB domain containing 2)
- CTBP2 (C-terminal binding protein 2)
- SOX5 (SRY-box transcription factor 5)
- RPS2 (ribosomal protein S2)
- BRWD1 (bromodomain and WD repeat domain containing 1)
- NFE2L1 (NFE2 like bZIP transcription factor 1)
- OSBPL8 (oxysterol binding protein like 8)
- RPS13 (ribosomal protein S13)
- RPLP2 (ribosomal protein lateral stalk subunit P2)
- INPP4B (inositol polyphosphate-4-phosphatase type II B)
- KTN1 (kinectin 1)
- TRIO (trio Rho guanine nucleotide exchange factor)
- RPL12 (ribosomal protein L12)
- RPL28 (ribosomal protein L28)
- NCOR2 (nuclear receptor corepressor 2)
- CDC42BPB (CDC42 binding protein kinase beta)
- PPM1D (protein phosphatase, Mg2+/Mn2+ dependent 1D)
- ENO2 (enolase 2)
- RPL10A (ribosomal protein L10a)
- ZC3H7A (zinc finger CCCH-type containing 7A)
- RPL30 (ribosomal protein L30)
- NPM1 (nucleophosmin 1)
- EEF1A1 (eukaryotic translation elongation factor 1 alpha 1)
- SSBP3 (single stranded DNA binding protein 3)
- RPL26 (ribosomal protein L26)
- RPS17 (ribosomal protein S17)
- SERF2 (small EDRK-rich factor 2)
- DDIT4 (DNA damage inducible transcript 4)
- WSB1 (WD repeat and SOCS box containing 1)
- PEA15 (proliferation and apoptosis adaptor protein 15)
- OGA (O-GlcNAcase)
- PRRC2C (proline rich coiled-coil 2C)
- ANKRD12 (ankyrin repeat domain 12)
- RPL9 (ribosomal protein L9)
- YBX3 (Y-box binding protein 3)
- ZFAND3 (zinc finger AN1-type containing 3)
- CTTNBP2 (cortactin binding protein 2)
- CPED1 (cadherin like and PC-esterase domain containing 1)
- SRRM1 (serine and arginine repetitive matrix 1)
- LRPPRC (leucine rich pentatricopeptide repeat containing)
- NAP1L1 (nucleosome assembly protein 1 like 1)
- MEF2A (myocyte enhancer factor 2A)
- IGFBP5 (insulin like growth factor binding protein 5)

Decreased expression (100):
- FN1 (fibronectin 1)
- SERPINE2 (serpin family E member 2)
- GPC6 (glypican 6)
- FMN1 (formin 1)
- NLGN1 (neuroligin 1)
- MAGI2 (membrane associated guanylate kinase, WW and PDZ domain containing 2)
- MDGA2 (MAM domain containing glycosylphosphatidylinositol anchor 2)
- MACROD2 (mono-ADP ribosylhydrolase 2)
- TNNC1 (troponin C1, slow skeletal and cardiac type)
- HSPA5 (heat shock protein family A (Hsp70) member 5)
- DST (dystonin)
- IMMP2L (inner mitochondrial membrane peptidase subunit 2)
- NPC1 (NPC intracellular cholesterol transporter 1)
- IFI16 (interferon gamma inducible protein 16)
- NAMPT (nicotinamide phosphoribosyltransferase)
- PGK1 (phosphoglycerate kinase 1)
- DCT (dopachrome tautomerase)
- ERO1A (endoplasmic reticulum oxidoreductase 1 alpha)
- HMCN1 (hemicentin 1)
- EHBP1 (EH domain binding protein 1)
- PRELID2 (PRELI domain containing 2)
- HIF1A (hypoxia inducible factor 1 subunit alpha)
- PITPNC1 (phosphatidylinositol transfer protein cytoplasmic 1)
- PCDH7 (protocadherin 7)
- AHNAK (AHNAK nucleoprotein)
- ACSL3 (acyl-CoA synthetase long chain family member 3)
- ANKRD28 (ankyrin repeat domain 28)
- NAV3 (neuron navigator 3)
- NPAS2 (neuronal PAS domain protein 2)
- EPS8 (EGFR pathway substrate 8, signaling adaptor)
- LDHA (lactate dehydrogenase A)
- ASPH (aspartate beta-hydroxylase)
- HIVEP3 (HIVEP zinc finger 3)
- APP (amyloid beta precursor protein)
- OSMR (oncostatin M receptor)
- ITPR2 (inositol 1,4,5-trisphosphate receptor type 2)
- IGFBP3 (insulin like growth factor binding protein 3)
- IGF2BP3 (insulin like growth factor 2 mRNA binding protein 3)
- LRAT (lecithin retinol acyltransferase)
- TNFRSF19 (TNF receptor superfamily member 19)
- WDPCP (WD repeat containing planar cell polarity effector)
- TANC2 (tetratricopeptide repeat, ankyrin repeat and coiled-coil containing 2)
- SRPK2 (SRSF protein kinase 2)
- CDK14 (cyclin dependent kinase 14)
- NAV1 (neuron navigator 1)
- CPEB2 (cytoplasmic polyadenylation element binding protein 2)
- TANC1 (tetratricopeptide repeat, ankyrin repeat and coiled-coil containing 1)
- DPYD (dihydropyrimidine dehydrogenase)
- SCD (stearoyl-CoA desaturase)
- UHMK1 (U2AF homology motif kinase 1)
- LAMB1 (laminin subunit beta 1)
- GPNMB (glycoprotein nmb)
- ARHGAP5 (Rho GTPase activating protein 5)
- PTPN12 (protein tyrosine phosphatase non-receptor type 12)
- RBMS3 (RNA binding motif single stranded interacting protein 3)
- TNIK (TRAF2 and NCK interacting kinase)
- OXR1 (oxidation resistance 1)
- SPTBN1 (spectrin beta, non-erythrocytic 1)
- GSN (gelsolin)
- PDIA3 (protein disulfide isomerase family A member 3)
- PI15 (peptidase inhibitor 15)
- BRIP1 (BRCA1 interacting DNA helicase 1)
- LSAMP (limbic system associated membrane protein)
- IGF1R (insulin like growth factor 1 receptor)
- SSH1 (slingshot protein phosphatase 1)
- SMYD3 (SET and MYND domain containing 3)
- TMEM178B (transmembrane protein 178B)
- ENO1 (enolase 1)
- LUC7L2 (LUC7 like 2, pre-mRNA splicing factor)
- NRP2 (neuropilin 2)
- P4HB (prolyl 4-hydroxylase subunit beta)
- PPFIBP1 (PPFIB scaffold protein 1)
- ZBTB20 (zinc finger and BTB domain containing 20)
- ZSWIM5 (zinc finger SWIM-type containing 5)
- CANX (calnexin)
- PKM (pyruvate kinase M1/2)
- RAD21 (RAD21 cohesin complex component)
- PRKDC (protein kinase, DNA-activated, catalytic subunit)
- CAPRIN1 (cell cycle associated protein 1)
- TBL1XR1 (TBL1X/Y related 1)
- ANXA2 (annexin A2)
- TSC22D1 (TSC22 domain family member 1)
- UTRN (utrophin)
- TULP4 (TUB like protein 4)
- RNF213 (ring finger protein 213)
- HBP1 (HMG-box transcription factor 1)
- CDH19 (cadherin 19)
- ACTN4 (actinin alpha 4)
- DDX17 (DEAD-box helicase 17)
- LEF1 (lymphoid enhancer binding factor 1)
- GMDS (GDP-mannose 4,6-dehydratase)
- SYPL1 (synaptophysin like 1)
- IGF2BP2 (insulin like growth factor 2 mRNA binding protein 2)
- PFKFB4 (6-phosphofructo-2-kinase/fructose-2,6-biphosphatase 4)
- EGLN3 (egl-9 family hypoxia inducible factor 3)
- MOXD1 (monooxygenase DBH like 1)
- LIFR (LIF receptor subunit alpha)
- NAV2 (neuron navigator 2)
- IQGAP1 (IQ motif containing GTPase activating protein 1)
- MTPN (myotrophin)

Gene set: Epirubicin (hydrochloride)_C32
Epirubicin (hydrochloride) perturbation in C32 cell line (Tahoe Therapeutics)
